# BRD-K37687095_AZD-8330_HS578T_3_h_0.12_um

Organism: Homo sapiens
Source: Harmonizome dataset LINCS L1000 CMAP Signatures of Differentially Expressed Genes for Small Molecules
Set type: small molecule perturbation
Association: gene-small molecule associations by differential expression of gene following small molecule perturbation
Measurement: gene expression by L1000 assay

Increased expression (27):
1060P11.3 BPHL CEACAM5 COMP FGFR2 FOXN3 GAS1 GOLGA8A GREM1 HDGFL3 HS2ST1 ID2 IGFBP5 IGKV1-5 IGL MAOB MAPK13 MATN2 PIK3IP1 PLXNC1 SCGB1D2 SCGB2A2 SESN1 SOCS2 STXBP2
VAMP1 VTCN1

Decreased expression (40):
AHNAK2, ANPEP, ARHGAP29, CCL2, CCND1, DUSP6, ELK3, EMP1, FOSL1, FXYD5, GNA13, HMGA2, IFI16, IFI27, IGF2BP3, JUN, LAMA3, MAFF, MCL1, MET, MGLL, MTERF3, MYC, NRP1, PHLDA1,
PHLDA2, PLAUR, PNMA2, POLR2L, PRKCH, PTPN11, REG3A, RGS5, SPRED2, SPRY2, STX1A, THBS1, TLR4, TSPAN4, ZIC1
